TEC
Homo sapiens, Harmonizome dataset LINCS L1000 CMAP CRISPR Knockout Consensus Signatures

tec protein tyrosine kinase. The protein encoded by this gene belongs to the Tec family of non-receptor protein-tyrosine kinases containing a pleckstrin homology domain. Tec family kinases are involved in the intracellular signaling mechanisms of cytokine receptors, lymphocyte surface antigens, heterotrimeric G-protein coupled receptors, and integrin molecules. They are also key players in the regulation of the immune functions. Tec kinase is an integral component of T cell signaling and has a distinct role in T cell activation. This gene may be associated with myelodysplastic syndrome. [provided by RefSeq, Jul 2008] (NCBI Entrez Gene Database, 7006)

Link: https://ncbi.nlm.nih.gov/gene/7006
Set type: gene perturbation
Association: gene-gene associations by differential expression of gene A following perturbation of gene B
Measurement: gene expression by L1000 assay

Increased expression (250):
TCTA, CANT1, SELENOP, MFAP5, PCNA, TFPI, RNPS1, TSPAN13, CXCL14, DCK, GPNMB, TM4SF1, PCCB, SERPINB2, FABP4, CPB1, F2RL1, MT1E, H2BC12, RPS4Y1, CD320, FGF13, ALDH1A3, THBS2, CD99,
G3BP1, ARHGDIB, SRPX, ANKRD10, SPRR1B, TMX4, TGFBR2, TIMP3, CAVIN3, ELK3, REXO2, ANPEP, HOXB7, EMP1, COMT, DHRS2, DPM3, S100A10, TAGLN, FXYD3, TSPAN1, ABCA8, S100A4, SCAND1, C1QTNF3,
TCF4, PRKACB, SNAP23, TNFRSF1A, ARG2, CLINT1, P2RY14, STK10, IGFBP6, STK17A, RABAC1, JAG1, HOXB2, SNRPB, CCL19, OSBPL10, KRT14, CSRP1, CLTB, SH3BGRL3, LYPD1, SHROOM2, CYFIP2, PLS3, COX17,
MGAT2, MRPS30, LAMA3, CSTA, ABCG1, DERA, ADH1B, CERS2, CD55, LSM5, MYL12B, PTPRK, PACSIN2, FOXO1, GRWD1, IL1RAP, TMEM230, CPNE1, NDUFA3, IL1A, TENT5A, PDLIM2, PIEZO1, ALDH1A1, CCL21,
PTK2, WT1, GOLPH3, DAAM1, TMEM267, SF3B5, GALNT3, TNFRSF10B, MGST2, ANXA4, FN1, RCAN1, CAB39, PDGFC, NEK7, SCRG1, NDUFC1, SLC18A1, ATOX1, TRIM22, MBOAT7, VAMP5, HOPX, PDHX, KANK1,
FABP5, ATP6V0E1, MZT2A, LIF, ACAT1, SLC20A1, BCAT2, PRSS8, KHDRBS3, TRIB3, ADIPOR2, SH3BP4, NDUFB6, XYLT1, NUPR1, RPS27L, HSPB1, SMPDL3A, CLEC2B, NT5E, RDH11, MRPL22, TLN1, SMAGP, RGL1,
PSMG2, ARHGEF3, PLAT, AZGP1, CASP4, ABHD3, PRNP, AMACR, DYNLT3, BMP2, SCEL, HMOX2, CCND2, MAN1A1, GRB7, TIMM9, FLNB, SPR, SNX10, GATA6, AKAP12, FRMD4B, GPRC5A, COX6B1, SERTAD2,
PDLIM4, CD58, APRT, RLIG1, SLBP, SRCAP, NOTCH2, MALL, EFNA1, TGIF1, DAP, RNF128, SMTN, POF1B, KLHL9, RAMP1, NOP10, FAR2, MTUS1, LAMA4, VKORC1, MMP16, KLF5, CDC20, FASTKD5,
SNRK, TXNDC9, CDC42EP3, PLPP1, MED21, SLC19A2, APLP2, CALR, ELOB, ST6GAL1, SNRPB2, ANXA9, RPL36, AMD1, PSMB3, OCRL, TWSG1, TGFBI, SPOCK1, TJP2, DYNLRB1, TPST1, RABEP2, SAR1B, AHNAK2,
PLA2G2A, PHB1, PTGER3, BOLA1, MPG, NDRG1, PIGP, STK32B, SMS, NR2F2, ATP1A1, ATP10D, MEOX2, PROCR, FKBP11, SERPINE2, CXCL6, NETO2, GNE, TNFRSF12A, TNFRSF21, UBE2E1, UBE2S, ECM1, PXDC1

Decreased expression (250):
PUF60 G0S2 OLFM4 NTRK2 WFDC1 MMP12 EIF5A ZBTB18 GREB1 CYBB SCD UCP2 HLA-DQA1 MYBPC1 NAV2 SRC NEBL LYN FBP1 FTH1 ZIC1 SLC39A4 EIF2S3 TTN KYNU
PSAP RTN2 WARS1 SERPINA1 RRAGD MYBPC2 LDB3 NTS CCNB1 ACTA1 SCRIB LY6E ATP2A2 EPHX1 ATP1A2 AZIN1 F3 CD83 IL7R IDO1 CPS1 ALDH2 RAP2A TOMM20 PRPF4
TUBB2A MYBL1 DLK1 CELSR2 ENO3 ASRGL1 FCN1 EFHD1 PBX3 RHOBTB3 SERPINB8 COLEC11 IKBKE ZNF423 RXYLT1 MYL1 CRABP1 NRIP3 LIMCH1 ACKR3 PTP4A2 TADA2A BHLHE41 GALC TTC3
KCNN3 DEPTOR TUBA1A MNDA PGD SH2B2 MYB PLPP3 CCP110 PPM1H ADCY1 FZD1 ARPP21 RGCC C8orf33 PDZRN3 TNNC2 PLPP2 LY75 NPTX2 CYBA FAM171A1 GLUL LCN2 CHI3L1
ENTREP1 ANOS1 RBM34 TNFAIP2 COL4A5 ACTC1 TNNC1 LAPTM4B PROM1 NXN AK4 CPSF1 RGS1 COL5A1 SLC7A7 PDE8B FOXG1 TNFRSF17 MAP2K6 CYP4B1 CKM KCNJ2 AUTS2 CYP24A1 SLN
EEF1D GPM6A SNHG32 VTCN1 PLCB4 IFI44L SLC5A6 IVNS1ABP ARMCX3 GPM6B FCGBP LGR5 CLC TESC CEACAM5 PTP4A3 TNNT1 HMGN5 UBR5 SLC47A1 SLC7A11 ZMYM2 KLHL41 MAP1B DLG5
CHST2 DUOX2 ALDH5A1 SLC16A6 MYL4 GPR37 IFI6 CXCL9 GNG4 HELLS PRAME SIRT3 SCGB2A1 DDAH1 ARPP19 UBXN7 ITM2A FOXF2 CD38 PCYOX1 WNT5A EIF5 TRPS1 ATP2A3 ANXA6
FZD10 KRT19 ANO1 ZKSCAN1 LMNB1 DDR2 CHIT1 NBPF10 ZNF106 AOC1 SLC24A3 GSTM3 EYA2 AKR7A3 CAPN3 LEFTY1 MYL11 PDP1 GRN KRT13 PBX1 FGR HEY1 AGT ENAH
FOXE1 CTSS SFTPA2 TFRC FBXO21 COCH NFIB HSPH1 LAMP3 PALLD IGFBP5 DMBT1 DLX5 OGFRL1 TMPRSS4 OXA1L STAT1 CST1 PCP4 CES1 FADS1 COL1A2 EEF1A2 KRT23 TAPBP
SH3BGR CXCL10 GMPR GCLC FOXF1 CHD7 VNN1 MTARC1 FMO3 GABRP SERPINB9 YWHAZ DNAJC22 PHACTR4 MX1 UBE2G2 PPIG FOSB HSD11B1 ADD3 JCHAIN LRP4 TNNI2 ROCK2 SOBP
